Organism: Homo sapiens
Source: Harmonizome dataset LINCS L1000 CMAP CRISPR Knockout Consensus Signatures
Set type: gene perturbation
Association: gene-gene associations by differential expression of gene A following perturbation of gene B
Measurement: gene expression by L1000 assay

Increased expression (250):
ANKRD10, RHOBTB3, LSM5, TENT5A, IL6, ADGRL2, RUFY3, COL15A1, AKR1B10, FABP4, AKR1C2, GNAS, C7, TMEM100, HACD3, YWHAB, IL6ST, BEX1, C3, NOTCH2NLA, CD99, HEATR1, MAN2A1, RGS5, NRCAM,
CXCL8, ELP1, SRSF1, SLC39A6, AHNAK, NBPF10, PIEZO2, AKR1C1, CD93, MFAP4, TM4SF1, CALCA, FOXO1, FNDC3A, ZC3HAV1, SLIT2, CCNB1, DST, AKAP12, MARCKS, CPE, LGALS3BP, NCAM1, KCTD12, GAB2,
CPD, PNMA1, PLA2G2A, NSG1, IGF2BP3, CLEC2B, MTF2, DHRS2, CHGB, TGM2, HSPA1A, SOX11, NOTCH2, PEG10, ABCA8, RBMS1, AHCYL1, LPP, CH25H, PURA, PHACTR2, SCARB2, CRK, GSTA4, NELL2,
S100A10, AGT, MEN1, SYBU, UBR5, MPDZ, ZNF281, PLXDC1, ATAD2, ANK2, CXCL13, KLF4, PCSK1, MAP4K4, ALDH1A3, CHD9, PRKCB, SPON1, ABLIM1, TSPAN7, ZBTB35, CLDND1, MAFB, IRS2, REEP1,
EMP1, MSX1, MAOA, SQLE, DPYSL3, DCHS1, SPTBN1, CADM1, SPRY1, CELF1, TRIO, AKAP13, SNX7, AIM2, CES1, MLXIP, CD55, POLG2, ADH1B, IFNGR1, STMN2, SOBP, SLC19A2, NNT, SDC2,
DPP8, COL4A5, ZKSCAN1, RPS6KA3, LAMA2, CD36, ARMCX3, FBXO21, MYH11, PTCH1, GTF2H2B, EIF4G1, LRRFIP1, PSMD10, FNBP4, C1S, RBM26, TMCC1, FRS2, ACLY, ARID4A, BAG2, MLLT11, SLC25A24, BST2,
GSN, GPATCH8, TSC22D2, FGFR1, THBD, MMP2, GOLGA8A, GUSBP3, PARP4, PAEP, GASK1B, COL4A1, TMEM45A, MPPED2, PNN, CCL19, THSD7A, CLIC5, NKTR, RBM39, DPT, MYO1B, BCL6, PLAT, ZNF654,
SLC35G2, PTGIS, CTSG, NOVA1, MCM2, CALCB, PELO, AVIL, ATP2B4, ASCL1, SCD, ACKR1, RAB1A, CASK, ME2, ASAP1, ZBTB10, SS18, CTNNAL1, OSMR, SPTSSA, SNAP25, HMBOX1, SERPINB2, REG3A,
ARHGEF3, STK17A, DLG1, EPB41L3, FABP5, GLRX, NCOA3, PGC, ASXL1, GAL, BTBD3, PDE8A, DNAJC12, RBM5, SELENOP, TMEM126B, ADCY7, HOMER1, SLC1A3, MYC, RTN4, PLSCR4, AGR2, SLC25A13, LEF1,
ACTB, RBM4, TGFBR3, IL13RA2, HEG1, ATXN1, SST, KCNK3, USP34, EDEM3, ADGRL3, DDX3Y, CUX1, NIT1, GDE1, CNR1, ITM2A, LIF, KDM5D, SLC75A1, BAG3, BCHE, MATN2, NUDT9, GAS7

Decreased expression (250):
LTF, S100A8, CDH1, SLC6A8, BLNK, PRPF4, BAMBI, SPINT2, BBOX1, SDC1, GRB7, MFAP3L, HBD, DIPK1A, FXYD2, FTH1, RAI14, SLC3A1, ALDH2, ARNT2, FGFR3, BIRC2, PADI2, EFHD1, NTS,
KRT81, CSRP2, CDKN1B, IDH2, PPDPF, KCNJ15, SIK1, NEBL, KRT23, KRT14, GMPR, VEGFA, VTCN1, JCHAIN, HMGA1, GREM1, PPP1R3C, TPM2, FMO1, PBLD, TSPAN4, HCRT, MYBPC1, AHSP, STOM,
MGAM, KRT5, APOBEC3G, CHI3L1, PPBP, AKR7A2, GABRP, RCAN1, ADIRF, BLVRB, IMPA2, EPCAM, VCAM1, PF4, CXCL12, DKK1, NOTCH1, AMIGO2, DDAH1, GCAT, PKIG, ANPEP, IGLL1, ELF3, KCNJ16,
MUC5AC, FIS1, TIMM17B, MOSPD1, EMX2, ZNF185, ALDH5A1, LTBP1, PLBD1, MEF2C, PLXNB2, MT1F, SLC17A3, GPX1, DCXR, SLC4A1, BPGM, MYBL1, GLB1L2, NANS, HDHD3, ALAS2, PROM1, KIAA0930, CLDN10,
PGAP3, SLC22A4, ERCC1, FOXG1, SURF1, BPHL, KRAS, PLGRKT, HILPDA, GPX4, VNN1, PCNA, AUTS2, CREBL2, MT1G, IMPDH2, HOXC10, CRYM, YTHDF1, SRC, NDUFA9, NSDHL, ODC1, TMPRSS4, FKBP4,
MSRA, CUTA, UROD, RBM38, CDK14, AP2M1, CD38, FAM50B, KLHL9, GNPTAB, RFC5, LPAR1, STOML2, SLC31A1, FST, PRODH, SMAGP, ARSL, RHOB, RAB40B, MME, CCDC85B, GPRC5B, GALNT1, S100A9,
POLE3, RASGRP1, RRM2, PIP5K1B, LRP2, FOLR1, SOX9, GNLY, SOCS2, ISYNA1, ATF5, ABCC4, HMGB3, NPR3, RBBP8, SRGN, UROS, SERPINA1, AHCY, KRT7, DDIT4, ACP5, YPEL5, VAMP8, P3H2,
FCGR3B, MLF1, SEH1L, TMT1A, POLR2F, GLRX5, BCL2A1, IL2RG, SCGB2A1, RRAGD, SLC25A16, ABHD10, PTK7, COL11A1, MPP1, DDRGK1, RAB36, NTRK2, G3BP1, ALDOB, WWC1, GLDC, KRT15, CLIC3, TFR2,
PNPLA4, DERA, AQP1, SIRT5, TRIM29, ADH5, BANF1, CX3CR1, VPREB1, GZMB, ACSM3, BCL7A, TOR3A, NFE2L2, FEN1, TESK1, ZNF544, CDC20, SLCO4C1, HSD17B8, IL7R, EPHB4, BCL2L1, S100P, KLF1,
P2RY13, WNT5B, PKM, CETN2, TST, PLAAT3, TAPBP, MMP9, IRF6, CYBB, ZBTB18, BNIP3L, UTP14A, DMTN, SLC7A5, HMBS, CRELD2, TEX30, FOXM1, MSMB, GSDME, PAK1IP1, FANCG, SLC2A4RG, PKP4

Gene set: FRK
fyn-related Src family tyrosine kinase. The protein encoded by this gene belongs to the TYR family of protein kinases. This tyrosine kinase is a nuclear protein and may function during G1 and S phase of the cell cycle and suppress growth. [provided by RefSeq, Jul 2008] (NCBI Entrez Gene Database, 2444)
Link: https://ncbi.nlm.nih.gov/gene/2444
